Gene set: Ipatasertib_LS 180
Species: Homo sapiens
Database: Harmonizome dataset Tahoe Therapeutics Tahoe 100M Perturbation Atlas
Description: Ipatasertib perturbation in LS 180 cell line (Tahoe Therapeutics)
Set type: drug perturbation
Association: gene-drug perturbation associations by differential expression of gene following drug perturbation
Measurement: gene expression by RNA-seq

Increased expression (100):
SLC12A2 RPS12 RPS6 PABPC1 LGR4 RPL36 RPLP2 RPS3 RPL9 MBNL1 NEBL RPS8 VEGFA NFAT5 TXNIP NDRG1 RPL5 RPS29 RPL31 AFF1 PTEN TPT1 MED13L AKAP9 CADPS
ANK3 NAALADL2 RPL37A GOLGA4 ARL15 ZBTB20 RPL26 RBPJ FOXP1 B2M ATXN1 RPS13 N4BP2L2 PNISR MBD5 ANKRD12 RNF145 RERE LRBA TBC1D5 RPL13A EIF1 FBXL17 TGFBR2 LUC7L3
TNRC6B RPS25 PCBP2 GFPT1 MUC6 TMTC2 MKLN1 ANKRD17 FTL RPS6KA5 EXT1 WAC ERBIN RPL36A DSCAM RAD51B DENND4C PLCB1 RAB7A ARB2A ANKHD1 BIRC6 SETD5 RAB6A ANKRD11
SPRED2 VPS13B RPL28 ARID1B MON2 BBX FNDC3A FNIP1 ZFAND3 BBS9 RPS23 HERC4 NF1 RPL17-C18orf32 RBM25 ARHGEF12 DNM2 SATB2 ZNF292 TRIM2 FHIP1A NUCB2 CAMK2D RNF43 RPL11

Decreased expression (100):
PTMA NPSR1 ATP1B1 CD55 HSP90B1 KRT18 HSPA5 AHNAK TMSB10 ANXA2 ITGA6 FAT1 KRT8 GRIN2B GMDS S100A6 HSPD1 TPM4 ACTG1 GPRC5A SERPINB1 SLC35F3 H1-0 MYO1E DSPP
PSD3 LDHA FLNB LAMA4 GAPDH SPTBN1 IER3 BCAT1 CEACAM5 FERMT1 PGK1 F3 TFF1 EZR RNF217 HSP90AB1 GREB1L ACTN4 PITPNC1 ANTXR2 NAB1 CANX MUC17 VCL LRRFIP1
SOX4 HNRNPU NPM1 HSP90AA1 CYP3A5 LSAMP ASPH ST3GAL1 SLC5A3 AGR2 NRN1 CLTC EPCAM SLC2A1 LOC112694756 HMGB1 LAMB3 POTEF KLF5 DCBLD2 HNRNPA2B1 YWHAZ ABLIM1 CALB1 BZW1
B4GALNT3 ARHGAP6 MAML2 KLK10 CEACAM6 BTG1 KRT19 SVIL PHLDB2 HDLBP SLCO1B3-SLCO1B7 ITGB1 TFF3 KIF5B RAD21 HDAC2 PRKDC TMSB4X DSG2 CEMIP YBX1 RESF1 FUT8 ERRFI1 CENPF
